# NCSTN KD human GSE57949 sample 1749

Organism: Homo sapiens
Source: Enrichr library Gene Perturbations from GEO
Set type: genes differentially expressed after knockdown, knockout, mutation or overexpression of the named gene
Resource: http://www.ncbi.nlm.nih.gov/geo/

Up-regulated or higher (240):
ANXA1, ZNF613, CEBPD, KRTAP21-2, PER2, CHGA, STK33, ZNF671, ARMCX2, TUFT1, CITED2, H2AC18, VPS9D1, CRISPLD2, ADM, ACP2, KATNAL1, H1-2, EMP3, CALML3, SYNM, PNMA1, IQCN, PRSS23, FAM222A,
SLC36A1, ARL9, DYNLRB1, ARHGAP1, TTC12, GPX3, GALR2, LOC284023, STAC, NSMAF, HSD17B10, EXOSC6, TAGLN2, GNAI2, UBXN8, PCDHB2, TAF5L, NAGK, CAMK2N2, MIR29B2CHG, ZNF79, EGR1, RNU4ATAC, RAB31, METTL25,
SRA1, ETV5, MTLN, WDR77, STX3, BCLAF1, LOC285422, NCAM1, LINC00667, SFXN5, LSP1, ATF5, ALG10, MYBL2, HTATSF1P2, HBA2, TMOD1, H2AC6, VASN, H3C13, ZNF816, ZNF583, LOC440895, AVPR2, RAB32,
ANXA2, H4C14, SRRM2-AS1, BFSP1, FTL, SPC24, NKX6-2, ZNF773, GADD45G, DTNA, TBX3, PRDM13, DPYSL4, GBE1, TSACC, ENC1, SLC30A1, RFPL4A, CIRBP, TNFRSF12A, ZNF649, VCX, ZC3H8, TERF1, LANCL2,
BIK, MORC2-AS1, PI3, SLC31A2, SLC35D1, FUBP1, H2BC5, GADD45B, ID3, DHX34, FBXO28, FCMR, TES, AURKAP1, FOXD1, MAFB, DUSP5, PCDH7, ZNF532, ZNF222, CCNA1, VGF, VIM, ZFP2, ANAPC16,
VCX3A, H2BC12, ZNF320, PARM1, GCNA, H4C8, TOR1A, DHRS2, ORMDL2, MYL5, RYR2, ALG10B, EMILIN2, H2BC8, ZNF91, RN7SK, GTPBP6, ZIK1, ZCWPW1, PABIR1, RNF185, GRWD1, NEU1, C1orf53, ZBED5,
TAF7, SOCS1, SERTAD1, GBA1, RRM2, CDKN1A, RNU5A-1, C6orf163, NPTX2, RASD1, CCN1, CEMIP2, CYP3A5, WDR72, H4C15, TMEM185B, H2AC19, TNFRSF10D, INA, SPTAN1, ZNF252P, EPM2AIP1, USP10, TIGD2, ZNF480,
UBE2A, TCEAL7, DHCR24, LINC02902, SNORA63, GTF2H2, PPP1R15A, FAM13B, ZNF559, ZNF667-AS1, LGALS1, KMT5B, H2AC20, ZNF181, PLA2G4C, FOXD4L1, MEA1, SRPRA, C11orf96, RNY5, PHLDA2, HCG4, CGA, ZNF329, DECR1,
RAP1B, TLCD1, MCL1, TIGD7, POLE4, CA9, DYNLRB2, ETV4, TUBB3, JMJD4, JOSD2, CPNE4, MRPL1, PERP, PSG4, CCDC97, RMND5A, SPON1, ID1, BARX2, PCDH10, ZNF502, ZNF544, KCNK12, MIR221,
SLC3A2, ZNF416, PCOLCE2, SQSTM1, ZSCAN5A, IDNK, THADA, DNAH9, FOS, SNX15, FOSB, SGK1, MTRES1, CABYR, METTL1

Down-regulated or lower (360):
ABCA3, ABCA5, ABCA7, ABCB6, ACOT1, ACOT2, ACOX3, ACSS1, ACVR1, ADAM11, ADAMTS1, ADAP2, ADGRL1, ALDH2, ALG1L1P, ALKAL1, ALKBH2, AMHR2, ANG, APIP, APOE, ARF5, ARK2C, ARL17A, ARRDC1,
ASGR1, ASIC1, ATP2A2, ATP6V1A, ATP6V1B1, AUNIP, B3GNT1, B4GALNT4, BAD, BCAS4, BCAT1, BCKDHA, BCL11B, BIVM, BRSK1, BST2, BTN3A1, BTN3A2, BTN3A3, C1orf54, CA2, CALU, CAMKV, CBARP, CBS,
CBX5, CCDC28B, CCDC9B, CCL20, CD70, CDH1, CDK18, CFD, CGAS, CGNL1, CLDN1, CLMB, CLYBL, CNTNAP1, COL1A1, COL2A1, COL5A2, COLEC12, COPZ1, CPS1, CRACR2B, CREG1, CRELD1, CRMP1, CTXN1,
CXCL16, CYP2E1, DBN1, DBNDD1, DBP, DEAF1, DESI2, DHPS, DKK3, DLG4, DLX5, DNAAF3, DNASE2, DOCK11, DYNC2I1, EFNA1, EFNB3, ELAVL1, EML3, EML4, ENOPH1, ENPP2, ERH, ESRRA, F12,
FADS1, FBXL16, FBXO32, FBXO8, FCGRT, FGF11, FLNC, FOXN4, FRZB, FYB1, FZD2, GAMT, GAS6, GCNT2, GFOD1, GIPC3, GJB2, GJB4, GK, GNG4, GNGT1, GPM6A, GRK4, GSTM1, GSTM2,
H2AZ1, HBQ1, HLA-DPA1, HMGB3, HMGCR, HMGCS1, HMGN4, HOPX, HOTAIR, HOXC4, HOXC9, HPCAL4, HSD11B1L, HSPB1, IDH1, IDI1, IFI44L, IFI6, IFIT1, IFITM1, IFITM2, IFITM3, IGDCC3, IGFBP5, IGIP,
IGSF3, IL12A, IL15, IL6ST, INSIG1, INSM1, IQGAP2, ISOC1, ISYNA1, ITGA8, JAG2, JPH3, KATNB1, KCNJ8, KIFC2, KLF9, KRT6A, KYAT1, LAMA5, LAMC3, LAP3, LCN15, LOC286254, LOC729970, LONRF1,
LRFN1, LRRC3, LTBP4, MACROD1, MAN2A2, MAOA, MAP4K2, MAPK12, MAPK13, MAPT, MAST3, ME2, METRN, MGARP, MGAT3, MICB, MID1IP1, MIR503HG, MLXIPL, MNX1, MTFP1, MVD, MXD3, MYADM, MYC,
MYOM2, NANOS3, NANP, NAV1, NCSTN, NDRG1, NEIL1, NIM1K, NIPSNAP1, NKD2, NLGN2, NME4, NMU, NOTCH3, NPDC1, NRG4, NSDHL, NUDT11, NYNRIN, ODAD3, OGFR, P2RX5, PALM, PANX2, PCOLCE,
PDE9A, PDXDC1, PFKFB4, PGGHG, PHF13, PKNOX2, PLCXD1, PLD2, PLEKHA2, PLEKHA6, PLEKHF1, PLEKHH3, PLS3, PNCK, PNLIPRP3, PNMA2, POLN, POU3F2, PPIL6, PPOX, PPP1R1A, PPP2R2C, PRRG2, PRRT2, PRSS8,
PRXL2A, PRXL2B, PRXL2C, PTMS, PTPRF, QPRT, RAB25, RAB26, RAB40B, RAB6B, RAC1, RAC3, RASSF2, RBPMS2, RGS20, RHBDF1, RILPL1, RIMS3, RIPOR1, RNASE4, RNF150, RPF1, RTN2, S1PR5, SAMD9,
SAPCD2, SAT1, SBK1, SCNN1A, SDHAF4, SELENBP1, SERGEF, SGPP2, SGSM2, SH3BP1, SHMT2, SHPK, SKAP2, SLC16A14, SLC18B1, SLC1A1, SLC27A5, SLC29A4, SLC2A12, SLC2A3, SLC33A2, SLC38A2, SMAD3, SOSTDC1, SOX12,
SPACA6, SPATC1L, SQLE, SRSF12, SSPOP, STAU2, STC2, STEAP2, STMN3, STX12, SYNGR1, SYT1, TAAR8, TAP1, TBC1D16, TCIRG1, TCP10L, TFB1M, THBS2, THEM6, TINF2, TLE2, TM2D1, TMEM120A, TMEM145,
TMEM14A, TMEM170B, TMEM187, TMEM245, TMEM59L, TMEM74B, TMEM9, TMTC4, TPM2, TRIM47, TRIM7, TRIP10, TSC22D3, TSPAN4, TSPO, TSPYL2, TUB, TUBB4A, UBE2L6, UBL4A, USP8, VAMP4, VAMP5, VANGL2, VPS26B,
VPS37D, VSTM2B, YBX2, ZBTB34, ZHX3, ZMIZ1, ZNF277, ZNF280C, ZNF467, ZNF711

Study: GSE57949
